Gene set: Mitomycin C-0.5 mg/kg in Saline-Rat-Liver-5d
Species: Rattus norvegicus
Database: Enrichr library DrugMatrix
Set type: genes differentially expressed in rat or human cells and tissues after a compound
Resource: https://ntp.niehs.nih.gov/drugmatrix/

Up-regulated or higher (305):
A2m Abcb11 Acly Acsl4 Adora3 Auh Akap4 Alas1 Alb Apoa1 Apoa2 Apoc1 Arl8b As3mt Asxl1 Atp5f1a Atp5mc3 Atp5mf Atp6v0b Atp6v1f Babam2 Banf1 Bcap31 Bri3 C18h18orf32
C1qbp C2 C4bpb C5h1orf210 C9 Ca3 Capn15 Ccl22 Ccng1 Cd302 Cd63 Cdkn1a Cdv3l1 Cept1 CES5 Cfap20 Chmp5 Churc1 Cideb Cisd1 Clpx Clu Cmbl Cmc1 Cope
Cops4 Cops9 Cox7b Cp Cpb2 Creg1 Creld2 Cstb Cth Ctsl Cxcl1 Cyb5b Cyp2c22 Cyp2c6 Cyp51 Cyp7a1 Dapk1 Dcn Ddc Decr1 Dennd5a Dnajc3 Dnpep Dusp11 Echdc1
Eef1b2 Eif3h Emc3 Enc1 Epcam Ephx1 Ephx2 Esd F10 F5 Faap24 Fam98a Farsb Fcf1 Fetub Fkbp11 Fmo5 Gadd45gip1 Gda Ghdc Glod5 Glyatl2 Gnpnat1 Golga7 Grpel1
Gsap Gsta2 Gsta3 Guk1 Hacl1 Hadhb Havcr1 HIST1H4B Hnrnpk Hrg HSD3B Hspa5 Hspa8 Hspe1 Ibsp Icam1 Idi1 Igfbp2 Inhbe Isca2 Itih4 Itpa Ivns1abp Jade1 Jagn1
Jkamp Katnbl1 Kcna2 Pnp Lage3 Lamtor2 Lcn2 LOC679725 Lrp11 Lsm5 Lurap1l Manf Map2k5 Mat2b Mbl1 Mcee Mdh2 Mgmt Mgst1 Micos10 Minpp1 Mmp2 Mogs Mpc1 Mrpl16
Mrpl17 Mrpl42 Mrpl43 Mrpl53 Mrps23 Mrps25 Mrps31 Mrps33 Mrps35 Mrps5 Mrps7 Msmo1 Mtch2 Mtss1 Mtx2 Ndufa5 Ndufb11 Ndufb5 Ndufb8 Ndufs2 Ndufv2 Nit2 Nlgn2 Nme2 Npc2
Nptxr Nqo1 Nr0b2 Nupr1 Orm1 Osbpl9 Pabir1 Pacc1 Papss1 Park7 Pbld1 Pcbp1 Pcolce Pcsk7 Pdcd6ip Pdlim1 Pemt Pfdn5 Pgcka1 Phb2 Phlda3 Phpt1 Plpp5 Pold4 Polg2
Pon1 Popdc2 Ppa1 Ppp2r5e Ppp3r1 Ppp4r3a Prdx1 Prdx4 Psma4 Psma6 Psmb10 Ran Rarres2 Rbbp7 Rbis Rbp1 Rcl1 Retreg1 RGD1561181 RGD1563521 RGD1564906 RGD1565157 Rheb Rmi1 Rnf139
Rnf7 Rpl21 Rpl23 Rpl32 Rpl39 Rps15 Rps17 Rps19 Rps20 Rps3a Rps6 Rps8 Sar1b Sars1 Sc5d Scn4a Sdcbp Sdf2l1 Sdf4 Sdhb Sds Sec11a Sec11c Selenof Selenop
Sephs2 Serpina10 Serpina3c Serpina3n Serpina7 Serpind1 Shfl Smad5 Smim14 Snrpel1 Snx2 Snx5 Spcs3 Spon2 Srd5a2 Ssr2 Stap2 Stat3 Stt3b Sub1 Tarbp2 Tbca Tceal8 Tgoln2 Timm10
Timm13 Timm8a1 Tm4sf4 Tmed10 Tmed9 Tmem14c Tmem176a Tmem205 Tmem256 Tmem50a Tnf Tnfrsf9 Tpt1 Trappc13 Tubb4b Txn1 Tyrobp Ube2g2 Ubl3 Ufsp2 Ugdh Unc50 Upb1 Uqcrh Use1
Vdac3 Vps29 Vps51 Yipf1 Zfand6

Down-regulated or lower (295):
Fbxw5 Dio1 Hand1 Id2 Arf5 Atp5f1d Rpl29 Hnrnpa1 Coa5 Cyp1a2 Zfp36 Crot Adtrp Aox1 Cbs Amfr Nfe2l2 Grhpr Hao2 Dhtkd1 Spp2 Btg2 LOC100125365 LOC120101643 Gstt3
Gne Serpina3m Glul Tst Psmc5 Pdia4 Tollip Sult2a1 Npm1 Stard10 Sdc2 Nt5e Aldh6a1 Hp Csrp1 Nsdhl Ugp2 Acox1 Bckdhb Cyp4f6 Bsg Sparc Slc25a30 Rbm8a Ei24
Fah Pts Adhfe1 Cxcl12 Wfdc2 Prkd3 Acaa2 Swi5 Atp5mc2 Atp5mc1 Ctdsp1 Eef2 Snw1 Canx Arap1 Rpl10 Otc Rpsa Gls2 Gstm1 Fos Hibadh Cox5a Tsc22d1 Fads2
Junb Lrp1 Pah Gc Fcna Ehhadh Fabp1 Amacr Nlrp6 Pigr Stac3 Slc6a13 Stmn1 Cxxc5 Arhgef19 Cdip1 Acads Ier2 Fasn Lipc Cyp2a2 Slc46a1 Uso1 Pnrc1 Ctsc
Ldhal1 Cebpa Dstn Clec4f C3 Cyp2e1 Hsd17b6 Vtn Fmo3 Fads1 Lrpap1 Acat1 Slco1a1 Gckr Macrod1 Gbe1 Dpp4 Crem Ldha Pck1 Gdi2 Nrep Rnasek Dus1l Dab2ip
Abcc6 Gamt Eci3 Gk Pdk2 Litaf Slc27a2 Nit1 Cavin3 Acyp1 Wbp1l Stmp1 Selenbp1 Acaa1b SULT1C1 Ctsh Ndufa3 Abhd14b Nfib Nipsnap1 G0s2 Cpq Gucy1b2 Pccb Itih3
Ethe1 Kynu Csad Slc37a4 Clp1 Khk Cyp3a23-3a1 Pgrmc1 Slc19a2 R3hdm2 Kat2b Ces1c C1s Prph Tram1 RGD1565889 Ubqln1 Slc25a10 Cyp2c11 Fabp7 Plbd2 Fgb Slc7a9 Echdc2 Pgap6
P4hb Pdia3 Dpyd Cyp2f4 Azgp1 Fbp1 RT1-Da Osgin1 Lcat Sigmar1 Acadl C10h5orf15 Atf3 C1qa Lamp2 Ninj1 Sult1a1 Rab11b Slco2b1 Txndc15 Gck Mrpl15 C17h6orf62-ps1 Baat Apoa5
Acta2 Wbp2 Acsl1 Dgat2 Aldh3a2 Pitpnb Rnf10 Rdh16 Hsd3b7 Etfb Tmed7 Ugt2b15 Uba2 Raly Mst1 Asgr1 Slc25a25 Comt Dpys Prodh2 Plg Acox2 Dcaf4 Cdh17 Scarb1
Cd14 Slc16a1 Adipor2 Enpp3 Cyp3a18 Ang Ece1 Slc22a1 Ppp1r3c Tmbim6 Ppm1b Ftcd Abcc2 Rcbtb2 Cdh1 Furin Sult1e1 Nr1h3 Insig2 Fam120a Cdo1 Maob Pdk4 Shmt2 Echs1
Tmem150a Akr1c14 Atp5po Cdc50a Cd74 Slc10a1 Retsat Mtarc2 Ivd Papss2 Gjb1 Pgk1 Tmed2 Fth1 Napa Prodh1 Apoe Pecr Ppp2cb Srsf5 Hal Oaf Hsd17b2 Htra1 Slc22a18
Mgat4b Hmgcs1 Plpp3 Helz2 Mat1a Dmgdh Agt Gclm Mif Adi1 G6pc1 Bmp1 Pgrmc2 Zfp36l1 Slc66a2 Pttg1ip Rpl6 Ppif Depp1 Ppp1cc
